Organism: Homo sapiens
Source: Harmonizome dataset Tahoe Therapeutics Tahoe 100M Perturbation Atlas
Set type: drug perturbation
Association: gene-drug perturbation associations by differential expression of gene following drug perturbation
Measurement: gene expression by RNA-seq

Increased expression (100):
- TXNRD1 (thioredoxin reductase 1)
- ITGB1 (integrin subunit beta 1)
- SERPINB2 (serpin family B member 2)
- SLC2A3 (solute carrier family 2 member 3)
- TMSB10 (thymosin beta 10)
- CPOX (coproporphyrinogen oxidase)
- XPO1 (exportin 1)
- KDM3A (lysine demethylase 3A)
- LPP (LIM domain containing preferred translocation partner in lipoma)
- NDUFV2 (NADH:ubiquinone oxidoreductase core subunit V2)
- HSP90B1 (heat shock protein 90 beta family member 1)
- CCNL1 (cyclin L1)
- TIPARP (TCDD inducible poly(ADP-ribose) polymerase)
- ANKRD12 (ankyrin repeat domain 12)
- VMP1 (vacuole membrane protein 1)
- TMEM41B (transmembrane protein 41B)
- ERRFI1 (ERBB receptor feedback inhibitor 1)
- EIF4A2 (eukaryotic translation initiation factor 4A2)
- NCKAP1 (NCK associated protein 1)
- GSK3B (glycogen synthase kinase 3 beta)
- WAC (WW domain containing adaptor with coiled-coil)
- PCBP2 (poly(rC) binding protein 2)
- TFG (trafficking from ER to golgi regulator)
- RPS23 (ribosomal protein S23)
- AHR (aryl hydrocarbon receptor)
- MARCHF6 (membrane associated ring-CH-type finger 6)
- HSP90AB1 (heat shock protein 90 alpha family class B member 1)
- ZFAND3 (zinc finger AN1-type containing 3)
- PUM2 (pumilio RNA binding family member 2)
- DIP2B (DIP2 acetate--CoA ligase B (putative))
- PPP6R3 (protein phosphatase 6 regulatory subunit 3)
- NRXN3 (neurexin 3)
- HUWE1 (HECT, UBA and WWE domain containing E3 ubiquitin protein ligase 1)
- DPYD (dihydropyrimidine dehydrogenase)
- NEGR1 (neuronal growth regulator 1)
- NECTIN3 (nectin cell adhesion molecule 3)
- NEK7 (NIMA related kinase 7)
- ATP2C1 (ATPase secretory pathway Ca2+ transporting 1)
- CHD1 (chromodomain helicase DNA binding protein 1)
- ZEB1 (zinc finger E-box binding homeobox 1)
- POTEF (POTE ankyrin domain family member F)
- MATR3 (matrin 3)
- ARL15 (ARF like GTPase 15)
- FXR1 (FMR1 autosomal homolog 1)
- ECT2 (epithelial cell transforming 2)
- PUM1 (pumilio RNA binding family member 1)
- CAND1 (cullin associated and neddylation dissociated 1)
- TENM3 (teneurin transmembrane protein 3)
- TRIM37 (tripartite motif containing 37)
- KIF5B (kinesin family member 5B)
- RPL37 (ribosomal protein L37)
- USP34 (ubiquitin specific peptidase 34)
- DSCAM (DS cell adhesion molecule)
- NHSL1 (NHS like 1)
- ASPH (aspartate beta-hydroxylase)
- PSME4 (proteasome activator subunit 4)
- ADAM17 (ADAM metallopeptidase domain 17)
- SPDYA (speedy/RINGO cell cycle regulator family member A)
- MEMO1 (mediator of cell motility 1)
- ARHGAP12 (Rho GTPase activating protein 12)
- CLDND1 (claudin domain containing 1)
- NIPBL (NIPBL cohesin loading factor)
- CDK17 (cyclin dependent kinase 17)
- TM9SF3 (transmembrane 9 superfamily member 3)
- SYT1 (synaptotagmin 1)
- BRWD1 (bromodomain and WD repeat domain containing 1)
- RPL19 (ribosomal protein L19)
- GPBP1 (GC-rich promoter binding protein 1)
- HNRNPA1 (heterogeneous nuclear ribonucleoprotein A1)
- ERBB4 (erb-b2 receptor tyrosine kinase 4)
- ERC1 (ELKS/RAB6-interacting/CAST family member 1)
- QKI (QKI, KH domain containing RNA binding)
- ARID1B (AT-rich interaction domain 1B)
- RYK (receptor like tyrosine kinase)
- RAB1A (RAB1A, member RAS oncogene family)
- RTN4 (reticulon 4)
- MAP3K2 (mitogen-activated protein kinase kinase kinase 2)
- MYL6 (myosin light chain 6)
- UBE2D2 (ubiquitin conjugating enzyme E2 D2)
- ANKRD17 (ankyrin repeat domain 17)
- CAMKMT (calmodulin-lysine N-methyltransferase)
- PPP4R1 (protein phosphatase 4 regulatory subunit 1)
- RPLP2 (ribosomal protein lateral stalk subunit P2)
- YWHAG (tyrosine 3-monooxygenase/tryptophan 5-monooxygenase activation protein gamma)
- USP9X (ubiquitin specific peptidase 9 X-linked)
- CARD16 (caspase recruitment domain family member 16)
- LRP6 (LDL receptor related protein 6)
- VAPA (VAMP associated protein A)
- RPS4X (ribosomal protein S4 X-linked)
- KMT2C (lysine methyltransferase 2C)
- FAR1 (fatty acyl-CoA reductase 1)
- PDIA6 (protein disulfide isomerase family A member 6)
- TNPO1 (transportin 1)
- CEP192 (centrosomal protein 192)
- EIF4G2 (eukaryotic translation initiation factor 4 gamma 2)
- HNRNPA2B1 (heterogeneous nuclear ribonucleoprotein A2/B1)
- NAMPT (nicotinamide phosphoribosyltransferase)
- PHC3 (polyhomeotic homolog 3)
- LMO7 (LIM domain 7)
- RPL7A (ribosomal protein L7a)

Decreased expression (100):
AREG PCDH7 SEMA3A NAP1L1 PTMA EDARADD EHBP1 CRIM1 VIM DST HSP90AA1 HMGA1 MMP12 H1-0 MDM2 MYL12B NR5A2 ERO1A CENPF LRRTM4 RASAL2 NEBL YBX3 CMIP CCND1
HSPD1 SMC4 SCD ZNF804A SERBP1 OLR1 IMMP2L AKAP12 IFIH1 SUMF1 NUCKS1 RPS27A SPTSSA ROBO2 SINHCAF SEMA3C SMURF2 PFN1 MTHFD2 UAP1 TPT1 PITPNC1 PHF14 HSPB1 TPM4
PARD3 RPS6 HMGA2 PCNP ATRX GOLGA4 MPG ENOSF1 RAP1GDS1 ETV6 VCAN CCT8 NR2F1 NARS1 ATP11A KDM5A ATAD5 MECOM HMGB1 TP53 PDE4D BABAM2 NSUN6 CUX1 RSL1D1
P4HB AGAP1 ZNF281 USP40 HSPA5 TNFRSF10B RPL26 WWOX ATG10 FOXN3 GANAB ARL6IP1 CANX ANK2 SLC20A2 ASAP1 PTPRD DIAPH3 PRR11 PACS1 RBMS3 RFWD3 RNF216 CDC42 CUL4B

Gene list: Menadione_A-427
Menadione perturbation in A-427 cell line (Tahoe Therapeutics)
